CRCGN013_HEPG2_24H:N23
Homo sapiens, Harmonizome dataset Carcinogenome Chemical Perturbation Carcinogenicity Signatures

acetonitrile 2.53 um perturbation at 24 h in HEPG2 (Carcinogenome)

Set type: small molecule perturbation
Association: gene-small molecule perturbation associations by differential expression of gene following small molecule perturbation
Measurement: gene expression by L1000 assay

Increased expression (22):
- LCN2 (lipocalin 2)
- DYNLT3 (dynein light chain Tctex-type 3)
- RRS1 (regulator of ribosome synthesis 1)
- SSBP2 (single stranded DNA binding protein 2)
- CHMP6 (charged multivesicular body protein 6)
- GPER1 (G protein-coupled estrogen receptor 1)
- EVL (Enah/Vasp-like)
- GSTZ1 (glutathione S-transferase zeta 1)
- SFTPB (surfactant protein B)
- NOL3 (nucleolar protein 3)
- EGF (epidermal growth factor)
- LPAR2 (lysophosphatidic acid receptor 2)
- DNAJC15 (DnaJ heat shock protein family (Hsp40) member C15)
- PRKCH (protein kinase C eta)
- CHN1 (chimerin 1)
- CLPX (caseinolytic mitochondrial matrix peptidase chaperone subunit X)
- ALG8 (ALG8 alpha-1,3-glucosyltransferase)
- KIF5C (kinesin family member 5C)
- DIPK1A (divergent protein kinase domain 1A)
- SRC (SRC proto-oncogene, non-receptor tyrosine kinase)
- SLC6A3 (solute carrier family 6 member 3)
- PKN1 (protein kinase N1)

Decreased expression (20):
IARS2 ST6GALNAC2 LAP3 GNAS FASTKD5 PCNA UGDH LDHD TARBP1 DHRS7 HERPUD1 HEATR1 OXA1L TXNDC9 SUPV3L1 FBXL12 ABCF3 CCNB2 PRPF4 CCNB1
